Organism: Homo sapiens
Source: CM4AI KOLF21J CRISPRi Gene Perturbation Atlas, Harmonizome

Up-regulated genes (205):
NYX, NPR3, HTR3C, DMBX1, H2AC17, TM9SF3, CEP44, CFI, SMCO4, PF4V1, LILRB3, TMEM52B, GIPC3, OR1C1, MEIKIN, UBE2U, QRSL1, GBP1, FPR3, MINDY4, CYP26B1, IL4I1, LEP, TAS2R1, AHSG,
DEPP1, C2CD4D, PRRT2, PDZD9, PDE6A, CFAP45, GPR85, COL7A1, CMKLR1, APOL6, SLC5A7, ZNF556, CXCR5, MMP28, RHBDD1, MYLK2, NCCRP1, OLFML1, R3HDM1, ICAM4, PGAM2, KLK5, CCDC17, GLTPD2, ZNF560,
APOD, DPEP2, CEBPE, RAB40AL, SMIM30, SLC22A9, CXCL14, STOML3, HSPB7, IQCJ, LRTM3, PLB1, OR2A42, IL9R, NPBWR1, SERINC4, UIMC1, CEBPA, KLK11, PLPP5, ANKRD33, C20orf204, COL19A1, LBHD1, HAS1,
NPW, PAQR6, ZWILCH, PTPN22, FCER2, KCNJ15, MAGEB2, NAT16, IRAG2, CRHR2, YJU2, TIMM10B, GJA9, YIPF7, BHLHA9, TMEM247, PSD2, XDH, TRIM60, MOGAT2, BMX, HORMAD1, SS18L2, GAST, NRARP,
RAB7B, ST6GALNAC1, PIM2, PPP2R3B, OPRK1, RCOR2, SLC22A13, PRRT1B, S100B, HOXD3, TPBGL, FOXD1, ABHD14B, C10orf67, DNAH8, KCNE1, CDKN2A, CES3, STARD7, GRIN2C, ITGBL1, TSSK6, SLC52A1, SELE, LAMP5,
IFT57, RTP1, HBM, FOXN4, RASA4, CCER2, PPP5C, GPR52, ASB9, TIMD4, SYTL5, SOCS5, RPEL1, SCN2B, MRPS18B, ZC3H14, ASIC4, CARS2, FAM240B, HS3ST6, PRSS51, POTEF, COL20A1, LMOD3, RIC1,
ZMYND15, MMEL1, FAM186A, ELFN2, ZAP70, TMEM190, FOXF2, SLC46A3, GXYLT1, ALOX15, LST1, KLK7, CAB39L, ACSL5, IL23R, TM4SF19, TAS2R10, OR10A2, SLC39A5, TAS2R46, NDST4, MMP12, AQP9, PKM, RETNLB,
TRIM10, SBSN, SIM2, RFPL2, TPPP, FLII, HAL, TSPAN19, LOXL4, TBX10, DRD3, TAL2, HTATIP2, TMPPE, SGCD, P2RY6, KL, CLIC5, TSPYL4, STRC, CCN3, IL33, ATF6B, NUS1, PROM2,
ABCB1, SVIL, RAB5A, SCLT1, NPFFR1

Silenced gene: FERD3L
